BRD-K94913508
Homo sapiens, Harmonizome dataset LINCS L1000 CMAP Chemical Perturbation Consensus Signatures

Set type: small molecule perturbation
Association: gene-small molecule associations by differential expression of gene following small molecule perturbation
Measurement: gene expression by L1000 assay

Increased expression (233):
STMN2, BAHCC1, TYMS, TOP2A, HAND1, RPH3A, SRPK2, COL3A1, CACNB4, TMED7, TTC33, NFASC, PCF11, CUL5, PCDH17, AZI2, TCP10L, MGAT2, C1GALT1, NAA50, TMX1, ZFP37, CSNK1G3, SP4, PRRC1,
CCND2, WWOX, ZNF43, KRT34, TMEM267, SYPL1, SLC26A4, LGR4, CADM3, RASGRP2, ATG10, SYT11, SHANK2, HMMR, PDS5B, ACTC1, GPR75, CRNKL1, SPP1, NLRP3, TMEM50A, COL1A2, FXYD6, DGKI, LRRC40,
LUM, PIK3R1, CNN1, H2AZ1, TPM1, DGKB, ITGAV, SC5D, SYCP1, IPO5, NME1, ZZZ3, CRB1, GRM6, OR2B2, ERBB4, FRMD4B, XYLT1, RPS25, APOA2, WNT2B, LAT2, RAI2, JAG1, TFAM,
SPIN1, HSPA9, IFNA4, PCDHA2, ARMCX1, STRN3, LRIF1, SIRT4, COL5A1, AHR, CSTF3, NDUFA5, GFPT1, THBS2, TLR5, GLRB, NPPB, MMP1, LIPG, TXNL4B, SUGP2, CEP72, PCNX4, FBLN2, ZNF423,
SLC16A7, SH3GL2, ISL1, ZNF277, HNMT, SYNDIG1, FGF14, GOLPH3, TRIB3, ZKSCAN7, RBM7, PTK2B, EDNRA, MAPK6, PCP4, FGF7, DCX, WASL, NAMPT, TAGLN, CALCB, HTR1F, COPB1, WSB1, TAF7,
NXT2, RP2, IFNA21, SMG1, TGIF1, MN1, DCK, SNAP91, VPREB1, ZFP36, RECK, NR1D2, CALD1, MFAP5, ZFP30, DRD1, LDLRAD4, PTTG1, SEC23B, ITPR1, OXSR1, HTR2A, PRKAB2, GPX2, NUMB,
TRIM31, DNM1L, PLCXD1, KCND3, SMC4, KCNB1, GSTA4, MAML3, SIGLEC15, PHF7, CDKL3, PRR16, RSRC1, TMEM47, PRKG1, SKP2, ECSIT, ENC1, ITGA1, NSG2, GJA1, CNIH1, DHRS2, TOGARAM1, MXRA7,
PAMR1, CDKN1B, CD93, MSTN, PKN2, ZNF85, ARAP1, VCAN, VGLL3, NR4A2, DLG2, KRIT1, OBI1, ADCYAP1, ACTR2, ODAM, SLC30A5, GAS1, TOP2B, ST6GALNAC5, CCNB1IP1, PRMT3, ASPN, ODC1, IFNA10,
ITGB3BP, LIMA1, ECM2, PDLIM3, TCEAL4, SERPINE2, METTL18, DEPTOR, PAK6, ZFR, VIP, ITGAM, FGF12, NLGN4Y, H2AX, WEE1, AKAP6, KCNJ1, RRM1, PFN2, TRPC4, LRRTM4, PTS, ADGRL2, PSG7,
TNFSF9, RYK, DEFB1, TRIB2, ACTA2, GALR1, ARHGAP6, ABCA11P

Decreased expression (292):
RPL37A, RPL32, RPS23, P2RX4, BPHL, RPL23A, RPL19, GJC1, JPT2, TAF6L, ACE, TBC1D17, FEZ2, DIDO1, SCARB1, PHACTR4, TACO1, TEX261, IL10, YIF1B, DPP8, ADCY6, TAPBPL, XRCC1, PPIEL,
PIK3C2B, HEXA, TGM2, IL17RC, OAZ2, COL9A3, LETM1, BCL2L10, CLMN, HILPDA, ERAP2, FCGRT, TAPBP, NFX1, SCAND2P, CNMD, STRA6, MXD4, IL18R1, EML3, SNAPC2, MCTP1, SLC13A2, KIF23, ERVMER34-1,
HAAO, MECR, EPHX1, B3GNT4, TRNAU1AP, SLC47A1, SLC25A1, TCN2, SNF8, GFRA3, GINS4, AMHR2, SYNPO, CRYBB3, CHN1, TTC21B, CYB5R2, G6PC3, RTL8A, PARP16, PTPN14, CACNA1I, PPDPF, C10orf95, TMEM222,
CRYBB1, EPAS1, ARSA, PLEKHA1, KLF3, FAM110D, NCDN, EPB41L4A, MAST4, DCBLD2, ARIH1, DHTKD1, PECR, FYCO1, MICA, KPNA6, NPFFR1, TTC19, GPN2, SLC5A6, RNF8, GRIK4, SERPINB6, GPR161, TMEM8B,
C3orf36, NDUFAF3, PCDHA5, ZNF8, BAIAP2, ALPL, TRPM6, FN3KRP, USP4, NR1H2, TAL1, FOXN1, LMF2, CLN6, FZD8, TYRP1, NKX2-5, MFGE8, RIPK1, PDX1, ZMIZ2, PEX2, ABCD1, PRODH, FASN,
PSMD1, ORC1, MDC1, TBC1D30, DDX42, FGF3, PLD1, PRKACA, DNAAF8, SLC7A10, DGKQ, PTMA, PLXNA3, WNT1, SLC29A1, PZP, C6orf47, FXYD1, DSTYK, NUCB1, REPS2, ZSCAN2, GGT5, SLC38A12, PMEPA1,
FZD9, PTDSS1, HOXA5, BRME1, IDUA, MPHOSPH8, MRPS18B, PAFAH2, ISG20, GFOD1, PWP1, CS, RDH8, ACSF2, PSEN2, RPL41, SAP30BP, ANKRD40, SORBS3, TPSD1, ZNF544, ZNF76, MCUR1, SOD3, PCDHGB5,
STX4, MYH7B, POGLUT1, ECI2, SLC6A7, UBAP2L, OCEL1, TESK1, RPL3L, CACFD1, NAAA, ZNF385D, ACADS, USP39, COBL, ADAMTSL2, EIF5B, AGO1, DNMBP, BBLN, ITGA10, BTD, ZNF586, MIA, GPAA1,
ZNF391, RNASET2, NVL, BAG1, DNPEP, BTG2-DT, SAMD4B, ANK3, PCDHB1, SYT1, OR1F2P, RHOD, PTPRS, HLA-C, ACTN4, TIMM22, FBXL8, VPS53, CHPF, NDUFS2, ZNF592, SMPDL3B, SLC18A2, MELTF, SLC49A3,
TCF3, PLEKHA8P1, AVP, TRIM46, LORICRIN, CENPX, MCCC1, CYTH2, SIT1, SH3BP1, POU3F1, BTN3A3, GIMAP5, TRIM17, MAPK4, DPM2, ITPR3, CST6, CBR3, LENEP, SGSH, TRADD, MATN4, SLC68A1, ADGRG6,
MLN, S100A3, NTSR1, DUS1L, RPS18, IGHMBP2, PTPRB, HLA-E, NOS2, POLR1E, GPR176, PTCRA, FOXC2, BMP3, VKORC1, SCRN1, SLC14A2, SREBF1, PDK2, SYNGR2, GPR143, TCIRG1, SLC5A2, GPR173, LMX1B,
PLAU, KCNA4, DNAH9, NAGLU, UBAP2, EPN3, SDC4, TCF15, EDC3, ANO10, HERC2, RXFP3, SEZ6L2, ASCC3, TFF3, LDLR, SNAPC5
